Organism: Homo sapiens
Source: Harmonizome dataset Carcinogenome Chemical Perturbation Carcinogenicity Signatures
Set type: small molecule perturbation
Association: gene-small molecule perturbation associations by differential expression of gene following small molecule perturbation
Measurement: gene expression by L1000 assay

Increased expression (23):
- E2F2 (E2F transcription factor 2)
- FKBP14 (FKBP prolyl isomerase 14)
- SPAG4 (sperm associated antigen 4)
- DNAJB1 (DnaJ heat shock protein family (Hsp40) member B1)
- HBA1 (hemoglobin subunit alpha 1)
- ADGRE5 (adhesion G protein-coupled receptor E5)
- ACAA1 (acetyl-CoA acyltransferase 1)
- AGR2 (anterior gradient 2, protein disulphide isomerase family member)
- GTF2H3 (general transcription factor IIH subunit 3)
- DHRS2 (dehydrogenase/reductase 2)
- ATP8B1 (ATPase phospholipid transporting 8B1)
- TMEM255A (transmembrane protein 255A)
- MYBPC3 (myosin binding protein C3)
- PPA1 (inorganic pyrophosphatase 1)
- PLEKHJ1 (pleckstrin homology domain containing J1)
- LOC102724023 (glutamine amidotransferase class 1 domain containing 3B)
- DIP2A (DIP2 acetate--CoA ligase A)
- CRELD2 (CRELD disulfide isomerase 2)
- ALPK1 (alpha kinase 1)
- CASP6 (caspase 6)
- MTUS2 (microtubule associated scaffold protein 2)
- NAA11 (N-alpha-acetyltransferase 11, NatA catalytic subunit)
- KCNJ12 (potassium inwardly rectifying channel subfamily J member 12)

Decreased expression (14):
HAT1, TSPAN4, PCCB, SLC7A5, DERA, KIF20A, ABCF3, CIAPIN1, G3BP1, TENT4A, TES, KRT14, IARS2, WDR26

Gene set: CRCGN016_MCF10A.WT.HP_24H:K17
acetaldehyde 34.6 um perturbation at 24 h in MCF10A.WT.HP (Carcinogenome)
